Organism: Homo sapiens
Source: Enrichr library HDSigDB Human 2021
Set type: gene signatures collected for Huntington's disease research
Resource: https://www.hdinhd.org/

Genes (15):
UBA52, UBC, CLASP1, KIF5B, PTBP2, SMARCC2, CSTF3, SART1, RPS27A, THOC2, PSIP1, ZZEF1, UBB, RRP15, HSPA12A

Set: Insoluble Proteins Enriched In Hippocampus Of 8 Wk R6/2 Mice Vs WT PMID29166617
Study: PMID:29166617
